Gene list: UFM1
Organism: Homo sapiens
Source: Harmonizome dataset CM4AI KOLF21J CRISPRi Gene Perturbation Atlas
Set type: gene perturbation
Association: gene-gene perturbation associations by differential expression of gene A following perturbation of gene B
Measurement: gene expression by RNA-seq
ubiquitin-fold modifier 1. UFM1 is a ubiquitin-like protein that is conjugated to target proteins by E1-like activating enzyme UBA5 (UBE1DC1; MIM 610552) and E2-like conjugating enzyme UFC1 (MIM 610554) in a manner analogous to ubiquitylation (see UBE2M; MIM 603173) (Komatsu et al., 2004 [PubMed 15071506]).[supplied by OMIM, Dec 2008] (NCBI Entrez Gene Database, 51569)

Increased expression (347):
SLC9C2, ATP5MGL, BIN2, RBM20, FCN1, A1BG, TMPRSS11A, ANXA1, CX3CL1, ZBED6, C11orf16, TMEM275, C22orf42, RRH, FOXN4, SPCS2, FBXO4, PCDHGC3, NPPB, KCNC2, ABCB1, TMEM151A, KRTAP13-4, DHCR24, SFTA2,
CPLX4, CALU, DPEP2, TAPBPL, PRR4, TSNAXIP1, ABCC2, GOLT1B, OSTC, CLEC6A, GPR21, COL16A1, WNT16, GFAP, ADAD2, SEC61B, GPR37L1, TUBB1, MAP6D1, GCSAM, GPR22, BATF, FLI1, NEU4, OR52E8,
SUSD2, HIPK4, MYZAP, TAS2R13, CORO6, SURF4, TPPP, LVRN, P4HB, KRTAP5-5, RAMP3, CNDP1, LRRIQ4, NUDT18, NRROS, CXCL2, ABCG5, HSPA6, GNAT3, USP50, PAPOLB, GMFG, LRRC10B, OR51L1, CHL1,
RPS6, IL23R, HBA1, EXOC3L1, SASH3, ZNF580, TAS1R1, GJA4, GPR83, LAPTM5, ASIC3, FOLR1, UPK3A, RPS14, RPL22L1, RAD9B, FRMD7, CELA2A, GZMM, GDF10, CACNG2, CXCL16, SPMIP9, CATSPER3, OR51B5,
ATP2B3, CLDN6, CCDC13, PCDHB14, ISM2, ROPN1, PDE6A, DNAJC5B, LRRN4CL, HCRTR1, TRIM15, ZEB2, CRB1, ADIPOQ, ATP6V1G1, ZNF665, PDYN, TOMM20L, PRDM7, OR10A3, PRICKLE4, KLRK1, USP26, FAM180A, ZNF492,
OR52H1, SLC26A9, SLC26A7, SLC26A4, NIPSNAP3B, PI16, XAF1, LTF, IGFL2, OSBPL2, TBC1D3L, AVPR1B, DEFB108B, RNASE11, PRM1, HAVCR1, F2RL2, NPFFR1, KIRREL1, ANGPTL8, KCNF1, SSR3, CBX8, MT3, S100Z,
MRLN, NOG, RGSL1, GP5, SND1, PPDPFL, TNR, BTNL8, PTH1R, AQP8, CXCR6, IL40, MS4A7, TEKT2, SLC38A3, PSG3, CSF1R, EFCC1, H4C14, MYADML2, NHERF4, FAIM2, NAT2, IL27, EOMES,
PRSS38, ODAPH, CER1, TTC16, TEX12, TMEM271, KLK6, ERLN, ZC3H12D, EPHA5, AMN, SCNN1D, FCRLB, TEX53, LRRC31, DNAH8, PXT1, POTEA, POTEJ, SOX30, MSTN, PRRX1, LDB3, GLT6D1, AQP1,
THY1, DMRTC2, CLCNKB, TGM4, SYTL5, PKD2L1, LAMP3, FMO2, HOXD13, CANX, TAF9B, PLCZ1, LINGO3, IRX4, NPPA, SMLR1, MEIG1, TWIST1, KIF4B, CEACAM8, PDF, CMTM5, PRSS55, VWC2L, ASCL2,
MYH1, HS3ST6, IREB2, SERPIND1, MT1X, RAB40C, KDELR2, ZNF879, SLC5A6, RPS7, EEA1, RPL29, SCAND3, RPL41, UBXN11, DDR2, GSTM2, AHCYL1, EEF1A1, MORF4L2, SCUBE3, EBF1, PRSS8, SLC33A1, GNRHR,
ARHGAP31, PCDH1, SERF2, TMED9, ATP2B1, RWDD4, SOCS1, NAXE, PIP5K1C, OR52P1, RPL37, SH2D5, EBF3, RHOU, LEKR1, MRPL49, PPIB, LMAN1, PPIC, ACAD9, ALDH3A2, TUBA1B, VIPR1, KLK4, MCEE,
CMKLR2, RBMS1, BTBD6, SCARB2, EBP, DYNLRB1, EMX1, TGFB1, BCAP31, PLPP5, PRKD2, HSPA5, SPRED1, HELZ2, COL4A4, HCFC1, TOMM40, SERPINH1, RPS4X, TEX14, SLC44A1, RPSA, RPL22, SNX30, TPRKB,
NDUFS5, CGN, NUP50, NLGN1, AURKB, BBIP1, TMEM205, ARMC1, PRDX4, SEC63, DUSP11, ARF1, HARS1, EDNRB, MED22, EML3, FBXO32, RPL10, ARCN1, CLIC1, DBI, NAGA, ADORA1, MTMR2, DDOST,
TP53I13, TDRD3, B3GAT3, RPN2, ATP6V0B, ZNF71, TMEM219, SEC24D, SIGIRR, PLSCR4, CERS2, TMEM145, SEC11A, TMEM81, DSCAML1, ZNG1C, ZNF383, SRPRB, CLEC11A, RNF41, TBC1D2B, P3H1

Decreased expression (143):
GHRHR SLC24A3 APBB3 ZNF391 FAM133A GTF2IRD2 TRIM58 LRRC63 LCN10 TSC22D1 FAM216B TNFAIP3 STK33 NWD1 PLA2G10 PRSS27 CYP2J2 CACNA2D4 CYP3A43 IFITM10 SNX14 CD36 CHTF8 CYSRT1 AKR1C1
EFNA3 OSBPL7 PTPRJ GREP1 SLC9A2 CNTFR IL1R1 SPRR2F PNLIPRP2 TSBP1 IZUMO1 MED13L IPCEF1 SOX14 PKP1 SLC35G6 GFRA3 C1orf116 FGF20 CRTC1 TENT5D CBFA2T3 EDN1 IGFBP7 TMEM150B
PDGFRB ABHD1 TP53BP1 GET4 MYO3B MLIP CRACR2A HCLS1 DCDC2B MDH1 CTCF NSRP1 LUZP1 TNNT2 DGAT2 LYN HDAC5 DNMT3B MAPRE3 INPP5J PLCB1 DLG5 PHF8 RMND5A DENND10
METTL25 SCN9A FBXO42 COMMD1 ASB18 HAPLN4 TAS2R20 GPC3 OR6A2 RTF1 SLC39A11 SMAD9 ZNF853 LMLN UFM1 INTS4 OSBP2 HECW1 RDX SCGB2B2 ZBED5 SUPT7L ARSG CTPS1 MINDY4
PRKDC MSL2 N4BP2L1 KLHL13 GLIS1 ELMOD1 PYDC1 CSTF2 TMPRSS9 SLC6A16 CAPRIN1 KAT5 TENM2 WARS2 PLAUR CATSPER4 NBPF11 NSMCE4A FANCD2 IVNS1ABP FHDC1 VOPP1 BRIP1 E2F7 CCBE1
FSTL5 TRAPPC11 NAP1L3 PRKAR1B FRRS1 PTPN21 NPIPA6 NOXO1 RAB26 PKIB POLG HNRNPR SIRAL1 ESYT3 CA13 PHACTR1 JAKMIP3 CAPN13
